# CPC014 HCC515 6H-l-6307-10.0

Organism: Homo sapiens
Source: Enrichr library LINCS L1000 Chem Pert
Set type: genes differentially expressed after treatment with a drug or compound
Resource: https://clue.io/

Up-regulated or higher (69):
ABI2, ACOX1, ADRA1A, APMAP, BCLAF1, BUB1, CBLL1, CCNC, CCND2, CDC14A, CDC14B, CHML, CLCNKB, CPA2, CWC25, CYP1A2, DIPK2B, DNAI2, DNAJC6, EBF2, EMX2, ENPP1, ESR1, EYA2, FBXO24,
FBXO7, FPGS, FRMPD1, GUF1, GUSB, HLA-DRA, HLX, HNRNPA3, HUS1, ITGA8, ITGB4, JUN, KCND3, KCNK5, KCNMA1, KIR3DL1, KLHL20, NCK2, NOS2, NPHP4, NR0B1, NRSN2, NRTN, NRXN2, P2RY2,
PDGFA, PDLIM4, PGRMC1, PPP1R10, PROM1, PTGDR, RPA1, SEPTIN6, SHTN1, SLC1A4, SYK, TCF12, TG, TIPARP, TOR1AIP1, TP53BP1, UCP3, ULK2, WWC2

Down-regulated or lower (115):
PPAT, ATP5MJ, GARRE1, CAPRIN1, TRMT5, BHLHE40, ACOT13, RPIA, ARHGAP35, HOMER2, HFE, ITGB5, RAC2, SOX11, EID1, LSR, CLDN7, EN1, COL4A6, TFDP1, RAB3GAP1, FAM153A, CHM, ARHGEF40, CEP131,
PPP1R14B, CD86, FAM149B1, LRRC15, RBM6, HSD17B11, ADAMTS7, PSME2, HNRNPH2, NALF1, GATA3, GOLGA7, EGFR, CCL19, PCM1, CHIC2, NNT, GPD2, GYG2, BICD2, CARMIL1, ANKRD27, CACNB1, AKR1C1, MOK,
CLDN9, GPATCH3, SMYD3, AQP8, CALCB, OXCT1, ASB1, HTR3A, CD47, FAM50A, GNL2, APOE, STAT5B, AMACR, CDC40, ANXA5, FOXO4, VPS28, ADI1, CPM, CDKL5, CUX2, SH3BP5, XBP1, IMPG1,
CAPNS1, CSPG4, GFER, HROB, CDH18, BLMH, SFN, HOPX, AGK, COL5A1, DAXX, IL4R, SGCB, CACNA1I, TRIM13, BHLHE41, CSNK2A1, CA4, TMEM97, ATP2C1, CAMK2B, ARSB, DHRS2, ARHGAP33, GABRA4,
PHKB, EMC7, IPO13, CREBL2, ATAD3A, CCR9, DNAJC4, GLP2R, SLC19A4P, CALU, FLOT1, SATB1, GFI1B, HDAC6, AQP1
